# CPC006 OV7 6H-BRD-K17140735-11.1

Organism: Homo sapiens
Source: Enrichr library LINCS L1000 Chem Pert
Set type: genes differentially expressed after treatment with a drug or compound
Resource: https://clue.io/

Up-regulated or higher (90):
- ARL6IP1 (ARL6 interacting reticulophagy regulator 1)
- ATXN1 (ataxin 1)
- ATP11A (ATPase phospholipid transporting 11A)
- PNLIPRP2 (pancreatic lipase related protein 2 (gene/pseudogene))
- CCND1 (cyclin D1)
- ITGB4 (integrin subunit beta 4)
- GINS3 (GINS complex subunit 3)
- UTP14A (UTP14A small subunit processome component)
- GABBR2 (gamma-aminobutyric acid type B receptor subunit 2)
- ZNF783 (zinc finger protein 783)
- PRDX3 (peroxiredoxin 3)
- KDM3A (lysine demethylase 3A)
- CPNE6 (copine 6)
- FAIM (Fas apoptotic inhibitory molecule)
- CARMIL1 (capping protein regulator and myosin 1 linker 1)
- LAMB4 (laminin subunit beta 4)
- OPRM1 (opioid receptor mu 1)
- ITGA2B (integrin subunit alpha 2b)
- KCNJ12 (potassium inwardly rectifying channel subfamily J member 12)
- CLDN7 (claudin 7)
- PHKB (phosphorylase kinase regulatory subunit beta)
- SMC3 (structural maintenance of chromosomes 3)
- GPD2 (glycerol-3-phosphate dehydrogenase 2)
- PREPL (prolyl endopeptidase like)
- HAVCR1 (hepatitis A virus cellular receptor 1)
- HUNK (hormonally up-regulated Neu-associated kinase)
- IFNA2 (interferon alpha 2)
- ATXN10 (ataxin 10)
- PSEN2 (presenilin 2)
- INHBE (inhibin subunit beta E)
- ATP1A1 (ATPase Na+/K+ transporting subunit alpha 1)
- CLEC16A (C-type lectin domain containing 16A)
- ARL6IP4 (ARF like GTPase 6 interacting protein 4)
- ARID5B (AT-rich interaction domain 5B)
- LOX (lysyl oxidase)
- IGHM (immunoglobulin heavy constant mu)
- ZNHIT6 (zinc finger HIT-type containing 6)
- APMAP (adipocyte plasma membrane associated protein)
- HTR2C (5-hydroxytryptamine receptor 2C)
- DHRS7 (dehydrogenase/reductase 7)
- SLC4A5 (solute carrier family 4 member 5)
- SLC26A1 (solute carrier family 26 member 1)
- IL1R1 (interleukin 1 receptor type 1)
- ATP2B1 (ATPase plasma membrane Ca2+ transporting 1)
- PYCR1 (pyrroline-5-carboxylate reductase 1)
- GFAP (glial fibrillary acidic protein)
- TMT1A (thiol methyltransferase 1A)
- HUS1 (HUS1 checkpoint clamp component)
- MVB12B (multivesicular body subunit 12B)
- FKBP1A (FKBP prolyl isomerase 1A)
- COCH (cochlin)
- CSTF2 (cleavage stimulation factor subunit 2)
- IL17RC (interleukin 17 receptor C)
- FZD3 (frizzled class receptor 3)
- KRIT1 (KRIT1 ankyrin repeat containing)
- SIRT3 (sirtuin 3)
- TRAPPC3 (trafficking protein particle complex subunit 3)
- WASHC3 (WASH complex subunit 3)
- NPM1 (nucleophosmin 1)
- LOC145678
- KIF18B (kinesin family member 18B)
- TG (thyroglobulin)
- ADH5 (alcohol dehydrogenase 5 (class III), chi polypeptide)
- NPY (neuropeptide Y)
- LRFN4 (leucine rich repeat and fibronectin type III domain containing 4)
- DTNA (dystrobrevin alpha)
- LOXL3 (lysyl oxidase like 3)
- CD40 (CD40 molecule)
- FRMPD4 (FERM and PDZ domain containing 4)
- NRF1 (nuclear respiratory factor 1)
- PKIG (cAMP-dependent protein kinase inhibitor gamma)
- BEX4 (brain expressed X-linked 4)
- NOS3 (nitric oxide synthase 3)
- BARX1 (BARX homeobox 1)
- DPT (dermatopontin)
- CETN1 (centrin 1)
- AQP1 (aquaporin 1 (Colton blood group))
- CUL9 (cullin 9)
- CTRB2 (chymotrypsinogen B2)
- EPOR (erythropoietin receptor)
- OGFRL1 (opioid growth factor receptor like 1)
- EMC7 (ER membrane protein complex subunit 7)
- FBXL12 (F-box and leucine rich repeat protein 12)
- AURKA (aurora kinase A)
- DECR2 (2,4-dienoyl-CoA reductase 2)
- TGFBR2 (transforming growth factor beta receptor 2)
- ZNHIT2 (zinc finger HIT-type containing 2)
- APOE (apolipoprotein E)
- IFT81 (intraflagellar transport 81)
- DLEC1 (DLEC1 cilia and flagella associated protein)

Down-regulated or lower (54):
- DCAF6 (DDB1 and CUL4 associated factor 6)
- GABRR2 (gamma-aminobutyric acid type A receptor subunit rho2)
- FBXW4P1 (F-box and WD repeat domain containing 4 pseudogene 1)
- CHL1 (cell adhesion molecule L1 like)
- LINC01565 (long independently transcribed non-coding RNA 1565)
- DPY19L2P2 (DPY19L2 pseudogene 2)
- EVA1B (eva-1 homolog B)
- GRB7 (growth factor receptor bound protein 7)
- AMZ2 (archaelysin family metallopeptidase 2)
- CD63 (CD63 molecule)
- AKAP1 (A-kinase anchoring protein 1)
- ADM (adrenomedullin)
- KNOP1 (lysine rich nucleolar protein 1)
- PWP1 (PWP1 homolog, endonuclein)
- B3GALT1 (beta-1,3-galactosyltransferase 1)
- TBP (TATA-box binding protein)
- CFAP68 (cilia and flagella associated protein 68)
- SLC35F6 (solute carrier family 35 member F6)
- AKAP10 (A-kinase anchoring protein 10)
- LSR (lipolysis stimulated lipoprotein receptor)
- DRAM1 (DNA damage regulated autophagy modulator 1)
- ATP6V0A2 (ATPase H+ transporting V0 subunit a2)
- DNPH1 (2'-deoxynucleoside 5'-phosphate N-hydrolase 1)
- ASB1 (ankyrin repeat and SOCS box containing 1)
- FBP2 (fructose-bisphosphatase 2)
- CHIC2 (cysteine rich hydrophobic domain 2)
- PACSIN3 (protein kinase C and casein kinase substrate in neurons 3)
- CCNB1 (cyclin B1)
- KIT (KIT proto-oncogene, receptor tyrosine kinase)
- DNAH3 (dynein axonemal heavy chain 3)
- TIMM17B (translocase of inner mitochondrial membrane 17B)
- SCP2 (sterol carrier protein 2)
- RAB11FIP2 (RAB11 family interacting protein 2)
- TSPAN3 (tetraspanin 3)
- ARL3 (ARF like GTPase 3)
- CAPRIN1 (cell cycle associated protein 1)
- MAGOHB (mago homolog B, exon junction complex subunit)
- ARTN (artemin)
- PLEKHH3 (pleckstrin homology, MyTH4 and FERM domain containing H3)
- PAICS (phosphoribosylaminoimidazole carboxylase and phosphoribosylaminoimidazolesuccinocarboxamide synthase)
- PPP2R5A (protein phosphatase 2 regulatory subunit B'alpha)
- CAPNS1 (calpain small subunit 1)
- BPIFA1 (BPI fold containing family A member 1)
- CD7 (CD7 molecule)
- ARHGAP11A (Rho GTPase activating protein 11A)
- FGA (fibrinogen alpha chain)
- CALM1 (calmodulin 1)
- C2orf72 (chromosome 2 open reading frame 72)
- CUL4B (cullin 4B)
- ASGR2 (asialoglycoprotein receptor 2)
- DHX34 (DExH-box helicase 34)
- EID1 (EP300 interacting inhibitor of differentiation 1)
- EPHB1 (EPH receptor B1)
- CAPN1 (calpain 1)
